Screen: Regulation of cytokine production in CD4+ T-cells, Interleukin-2 (IL-2) 500 IU/ml
Species: Homo sapiens
Database: BioGRID ORCS
Description: Genes with a positive z-score are enriched in an IFN-gamma high population upon activation, suggesting the gene activity increases cytokine production|Genes with a negative z-score are depleted in an IFN-gamma high population upon activation, suggesting the gene activity inhibits cytokine production
Cells: CD4+ T-cells (T cell)
Setup: Cytokine exposure, 8 Days, Interleukin-2 (IL-2) 500 IU/ml
Phenotype: protein/peptide accumulation
Library: Human CRISPR Activation Pooled Library (Calabrese) (CRISPRa, activation, dCas9-VP64)
Format: Pool, phenotype screen
Genes scored: 171
Analysis: MaGeCK
Study: Schmidt R (2022), PMID 35113687

Hits (171):
- IFNG: Z-score 19.1
- CD28: Z-score 9.82
- MAML2: Z-score 8.41
- VAV1: Z-score 8.19
- TBX21: Z-score 7.51
- CDKN2C: Z-score 7.07
- TNFRSF1A: Z-score 7.01
- TICAM1: Z-score 6.13
- MAP3K12 (mitogen-activated protein kinase kinase kinase 12): Z-score 5.45
- BICDL2: Z-score 5.01
- DEPDC7: Z-score 4.92
- HELZ2: Z-score 4.91
- BAK1: Z-score 4.85
- DAGLB: Z-score 4.84
- KRT18: Z-score 4.8
- STAT4: Z-score 4.76
- RER1: Z-score 4.66
- CD247 (CD247 molecule): Z-score 4.63
- LCP2: Z-score 4.46
- CD2: Z-score 4.39
- POU2F2: Z-score 4.3
- SYK: Z-score 4.21
- TNFRSF1B (TNF receptor superfamily member 1B): Z-score 4.13
- OTUD7A: Z-score 4.07
- TRIM24: Z-score 3.95
- APOL2: Z-score 3.94
- IL9R: Z-score 3.89
- MYCL: Z-score 3.84
- INPP5J: Z-score 3.79
- SAFB2: Z-score 3.79
- STAT5B: Z-score 3.74
- MX1: Z-score 3.68
- TAB3: Z-score 3.65
- TRIM21: Z-score 3.55
- AKAP12: Z-score 3.52
- RRAS2: Z-score 3.41
- CDKN2B: Z-score 3.4
- GPR84: Z-score 3.31
- MYC: Z-score 3.18
- APOBEC3C: Z-score 3.17
- LAT: Z-score 3.17
- ADM2: Z-score 3.17
- TNFRSF9: Z-score 3.15
- TFB1M: Z-score 3.13
- BCL9L: Z-score 3.12
- TRAF3IP2: Z-score 3.11
- FOSB: Z-score 3.1
- PRDX1: Z-score 3.08
- RCHY1: Z-score 3.03
- GNA11: Z-score 3.02
- NDUFA2: Z-score 2.98
- GTF2H1: Z-score 2.95
- UBE2D1 (ubiquitin conjugating enzyme E2 D1): Z-score 2.91
- GPR34: Z-score 2.87
- TAGAP: Z-score 2.87
- SLC6A4 (solute carrier family 6 member 4): Z-score 2.83
- BRME1 (break repair meiotic recombinase recruitment factor 1): Z-score 2.81
- TP53: Z-score 2.77
- ZAP70: Z-score 2.76
- MLKL: Z-score 2.75
- PEG10: Z-score 2.67
- PROCA1: Z-score 2.65
- OR8B4: Z-score -2.52
- CD52: Z-score -2.54
- SOX18: Z-score -2.54
- SPATA20: Z-score -2.57
- CEP192: Z-score -2.58
- BTBD2: Z-score -2.58
- PITPNA: Z-score -2.59
- THBS3: Z-score -2.59
- ELOVL4: Z-score -2.6
- CPE (carboxypeptidase E): Z-score -2.61
- EFS: Z-score -2.62
- RBMS1: Z-score -2.62
- LTA: Z-score -2.64
- PTPN12: Z-score -2.67
- C1orf216: Z-score -2.68
- COL11A1: Z-score -2.7
- FAM120A: Z-score -2.72
- PSTPIP1: Z-score -2.73
- PTPN4: Z-score -2.73
- IFRD2: Z-score -2.78
- FOXL1: Z-score -2.79
- ITPKB: Z-score -2.8
- TAS2R14: Z-score -2.82
- FAM181B: Z-score -2.84
- CARD11: Z-score -2.84
- RBPMS: Z-score -2.84
- TRIM33: Z-score -2.84
- MAP1B: Z-score -2.85
- CDH5: Z-score -2.86
- SPATA22: Z-score -2.86
- GORASP1: Z-score -2.87
- GPR142: Z-score -2.88
- SMIM7: Z-score -2.9
- NR4A1: Z-score -2.9
- NCOR1: Z-score -2.95
- RAI2: Z-score -3
- LEF1: Z-score -3
- PIK3C2B: Z-score -3.03
- CISH: Z-score -3.05
- TCF7L1: Z-score -3.05
- SOX2: Z-score -3.08
- VTI1A: Z-score -3.12
- USP35: Z-score -3.12
- LMO4: Z-score -3.12
- SYNPO2L: Z-score -3.13
- CLCN6 (Cl-/H+ antiporter 6): Z-score -3.13
- AHR: Z-score -3.17
- PRKDC (protein kinase, DNA-activated, catalytic subunit): Z-score -3.17
- ITPKC: Z-score -3.19
- ATP2A2: Z-score -3.19
- PTPN22: Z-score -3.21
- SCD (stearoyl-CoA desaturase): Z-score -3.21
- IRAK3: Z-score -3.22
- GRIN1: Z-score -3.23
- RTN4: Z-score -3.24
- BTLA: Z-score -3.25
- H2AZ1 (H2A.Z variant histone 1): Z-score -3.26
- FOXL2NB: Z-score -3.27
- RAB38: Z-score -3.3
- LRRC25: Z-score -3.31
- RP2: Z-score -3.32
- ARHGAP15: Z-score -3.34
- ELF3: Z-score -3.35
- METTL23: Z-score -3.4
- FOXC1: Z-score -3.45
- SULF2: Z-score -3.57
- CD44: Z-score -3.68
- B3GNT5: Z-score -3.68
- POU3F4: Z-score -3.68
- TGFBR2: Z-score -3.7
- MUC21: Z-score -3.72
- NUDT10: Z-score -3.77
- TMPRSS2: Z-score -3.78
- PTPRJ: Z-score -3.83
- INPPL1: Z-score -3.88
- CALN1: Z-score -3.91
- TRIM28 (tripartite motif containing 28): Z-score -3.93
- SPN: Z-score -3.93
- B4GALNT3: Z-score -3.93
- SOCS3: Z-score -3.95
- MXI1: Z-score -3.96
- UBASH3A: Z-score -3.97
- SMPDL3B: Z-score -4.2
- CEBPA: Z-score -4.21
- FOXI3: Z-score -4.22
- CEBPB: Z-score -4.28
- POLR3K: Z-score -4.33
- DBT: Z-score -4.36
- CNTROB: Z-score -4.41
- TOX: Z-score -4.48
- ITPKA: Z-score -4.51
- SYPL1: Z-score -4.6
- FOXL2: Z-score -4.63
- LCK: Z-score -4.67
- LYN: Z-score -4.69
- SETD1B: Z-score -4.69
- TBX2: Z-score -4.81
- GRAP (GRB2 related adaptor protein): Z-score -4.82
- GSC: Z-score -4.84
- FOXA3: Z-score -4.97
- GATA3: Z-score -5.09
- ZNF445: Z-score -5.34
- SOX13: Z-score -5.43
- SELPLG: Z-score -5.47
- PTPRC: Z-score -5.83
- STAT6: Z-score -5.86
- MAP4K1 (mitogen-activated protein kinase kinase kinase kinase 1): Z-score -5.93
- LAT2: Z-score -7.8
- MUC1: Z-score -7.88
